Gene list: Nfe2l2 KO mouse GSE18344 sample 964
Species: Mus musculus
Database: Enrichr library Gene Perturbations from GEO
Study: GSE18344
Set type: genes differentially expressed after knockdown, knockout, mutation or overexpression of the named gene
Resource: http://www.ncbi.nlm.nih.gov/geo/

Up-regulated or higher (246):
1500032P08Rik, 1700097N02Rik, 2310007O11Rik, 2410004I01Rik, 2810427A07Rik, 4833412E19Rik, Grp, 5830427D02RIK, 5930436O19Rik, 6720403M19RIK, 9030425L15Rik, 9130008F23Rik, 9530053H05Rik, A230058F20Rik, Acod1, Adamts4, Adamts9, AI506816, Akap12, Amhr2, Ankrd37, Apob, Apol7c, Apol9b, Arsk,
Aspa, Atf3, AU014972, AU021025, AU023617, BC023105, BC023969, Bdkrb1, Bex4, C78516, C80889, Calcb, Calhm5, Calhm6, Ccl12, Ccl17, Ccl2, Ccl22, Ccl7, Ccl8, Cd163, Cd200r4, Cd40, Cd5, Cd69,
Cdc6, Cdh16, Cdhr1, Cib1, Coxfa4l3, Cst8, Cxcl1, Cxcl10, Cxcl11, Cxcl2, Cxcl9, Cyp51, D11Ertd80e, D15Wsu126e, D530037H12Rik, D5Ertd255e, D730035F11Rik, Dmbt1, Dnah7b, E330020D12Rik, Edc3, Egr1, Ehd4, Eif2s1, Eppk1,
Esm1, Exd1, Fabp12, Fam199x, Fat3, Fmnl2, Fos, Frem1, G530011O06Rik, Gbp10, Gbp2, Gbp2b, Gbp3, Gbp6, Gbp8, Rgs16, Gjb4, Gm11266, Gm19990, Gm2590, Gm3579, Gm7536, Gm8221, Golm2, Gpc5,
Gpr155, Gvin1, Gvin5, H2-D1, H2-Ea, H2-Eb1, H2-K1, H2-Q5, H2-T7, H2bc18, Has1, Hbegf, Herc6, Homer1, Idi1, Ido1, Ifi203, Ifi205, Ifi211, Ifi27l2a, Ifi44, Ifi47, Ifih1, Ifit1, Ifit1bl1,
Ifit2, Ifit3, Igtp, Iigp1, Il11, Il12b, Il1b, Il6, Irf7, Irgm1, Irgm2, Isg15, Itgb8, Iyd, Jag1, Kcne4, Klhl29, Klra16, Klra17, Lama2, Lamc3, LOC100503146, LOC100504128, LOC100505027, LOC100505062,
LOC433053, LOC497255, LOC552901, LOC552906, Ltf, Map4k2, Mctp2, Mme, Mndal, Mpp4, Ms4a4c, Ms4a4d, Mt2, Mx1, Myh7, Ndnf, Nectin3, Nlrc5, Nnmt, Noct, Nostrin, Nr4a1, Oas1a, Oas2, Oasl1,
Oasl2, Ocel1, Pcolce, Phf11d, Pla1a, Pla2g2c, Plac9, Plscr2, Plxna2, Pop4, Prickle3, Prkag3, Prkg2, Psmc3ip, Pxdc1, Ramp3, Rbm45, Retsat, Rgs1, Rnd1, Rsad2, Rtp4, Scarna13, Sele, Selp,
Serpina3g, Serpina3m, Sftpc, Sik1, Slamf8, Slfn4, Slfn8, Snhg26, Socs3, Sprr1a, Stat1, Stk33, Stx3, Taf5, Tasl2, Tfpi2, Tgtp1, Thoc2l, Tlr1, Tmem232, Tmsb15l, Tnc, Tnfrsf12a, Tnfsf9, Tnn,
Trim12c, Tslp, Tspan18, Tspan3, Tspan6, Ttpa, Ubd, Usp18, Usp38, Vcam1, Wif1, Xaf1, Ywhaz, Zbp1, Zbtb16, Zfp146, Zfp52, Zfp677, Zfp758, Zfp979, Zfp994

Down-regulated or lower (353):
LOC100047957, Lrfn4, Bcam, Fgfbp1, Ugt1a10, Ncstn, Adipoq, Fkbp8, Apoc1, F630007L15Rik, Lypd6b, 9130221J17Rik, Abcc1, H2-Q6, Tomm40, Parp16, Slc16a11, Igkv6-15, Pla2g4b, B3gnt3, Has3, Ppbp, Gclm, Igkv6-20, Klra3,
Slc6a2, Gipc1, H2-Q8, Atf6b, Samd5, Lypd8l, Nkx2-1, Ube2o, Agap3, Gprc5a, Rassf6, Cldn4, Sorbs3, Bnipl, Pparg, Gsta2, Timp4, Arf5, Ppfia4, Mzb1, Arl8a, Krt85, Shc1, Gdf15, Ncln,
Igkv6-25, Akr1b8, Adgrg1, Lpcat4, Igkv4-72, Colgalt1, Krt79, Cidec, Ighg2b, Gm8096, Saxo4, Ttc22, Scaf1, GM2397, Cap1, Jchain, Josd2, 3110080O07Rik, Ccar2, Mir692-1, Pla2g15, Mgst2, Txndc5, Rab15, Cenpb,
Coxfa4, Prdx6, Ermardl1, Capn1, Gsta1, Hpgds, Scn1b, Creld1, Gpr137, Igkv12-46, Rprml, Marco, Fads2, Acox2, Evi5l, Slc38a7, Ifrd2, Me1, Dynlt4, Alas2, Ighg, Bcat2, Bpgm, Abcc3, Abcb6,
Adam15, Ada, Gss, Sytl1, Dnph1, Ftl1, Gp2, Fgl1, Pygm, Rasal3, Atic, Triobp, Bpifb1, Vars1, Adcyap1r1, BC068157, Plekhj1, Lrp5, Tmt1a3, Stk25, Sdf2l1, Haus8, Gstm2, IL1F9, Spc24,
Prr29, B3gnt7, Vegfb, Mak, Gm11545, Rcc2, Fabp7, Ighm, Iglc3, Zfp385a, Cd37, Srxn1, Chst12, Nppa, G6pdx, Morn5, Mybphl, Cbr3, Cxcl5, Abtb1, Cyp4f39, Gsr, Igkv4-55, Lfng, Cracdl,
Cyp2a5, Ceacam10, Ces1e, Ptk7, Cebpb, Hc, Csf3r, Tnfsf13os, Plin3, Igkv6-14, Kit, Slc8b1, Igk, Numbl, Bag2, Igkv19-93, Sptssb, Hmox1, Oplah, Prr3, Ddx19a, Ighv1-72, Nnat, G6pc3, Esd,
Coxfa4l2, C5ar1, Arpc4, Hepacam2, Ppp6r1, Ptprr, Camk1, Rpl7l1, Tmem59l, Sult1d1, Fam110a, Ptgr1, D17H6S56E-5, Tmem45b, Tst, Pfn1, Pon1, Mcoln3, Olfml2a, Ubtf, LOC73899, Nfe2l2, Spta1, Igfbp2, Adamtsl5,
Csf2rb, Entpd3, Blvrb, Nfic, Gsta3, Mest, Igkv6-23, Slc7a11, Aox1, Slc37a2, Sirpb1a, Ring1, G6pd2, Neil1, Rarg, Slc39a4, Slc36a1, Tfec, Igk-V21, Entpd5, Osgin1, Mapre3, Aplnr, Ercc6, Parvg,
Slc1a4, Slc7a8, AI314760, Treml6, Frk, Gpsm3, Bbof1, Kctd17, Stra8, Gstp1, Aldh3a1, Ces1f, E230032D23Rik, Creg1, Ggt1, Ftl2-ps, Adh7, Slc40a1, Prg2, Ly9, Akr1c19, Clec4d, Ppp1r37, Stac2, Agrp,
LOC552904, Septin9, Spi1, Galnt2, Taldo1, 2900001G08Rik, Epn1, Igkv15-103, Slc4a1, Nudt11, Artn, Coq8b, Susd2, Ghdc, Ear3, Igha, Hpn, Lad1, Ankrd63, Rab1b, Slc35c1, Arhgap10, Pir, Prkar2b, Tmem14c,
Gstm1, Zbtb12, 2900076A13Rik, Trim29, Atp2a3, Arrb2, Rac3, AI844869, Slc25a12, Tmem38a, BC017158, AU015536, Fetub, 2810455B08Rik, Nqo1, Ces1g, Thnsl2, Aox3, Trem2, Vasp, Il34, Keap1, Tle5, Ctse, Zdhhc1,
Snx32, Cd79a, Apba3, Unc13d, Adora1, Slc48a1, Nabp2, Fxr2, Wnk4, Pdk2, Ctxn1, Man1b1, Casq2, Veph1, Gsta4, Cep131, Ear12, Ehmt2, Ikbkg, Akr1c14, Txnrd1, Arhgdia, Rnase2a, Pgd, Lmo1,
Cox4i2, Ighg1, Slc11a1, Reep6, Sfn, Baiap2l1, Gclc, Hspb7, Rnf128, Net1, Acads, Sp3, Sod3, Sgta, Gpx2, Hmga1b, Ang3, 2900097C17RIK, Clec4n, Igkv8-30, Acox3, Lypd2, Fbxo21, H2-Q7, Mafb,
Maz, Psca, Rgl3
